LJP006 HEPG2 24H-PD-0325901-0.04
Homo sapiens, Enrichr library LINCS L1000 Chem Pert

Set type: genes differentially expressed after treatment with a drug or compound
Resource: https://clue.io/

Up-regulated or higher (55):
- CCNG2 (cyclin G2)
- PBX3 (PBX homeobox 3)
- CDH1 (cadherin 1)
- GOLGA8H (golgin A8 family member H)
- NUPR1 (nuclear protein 1, transcriptional regulator)
- PDCD4 (programmed cell death 4)
- APOE (apolipoprotein E)
- ACSF2 (acyl-CoA synthetase family member 2)
- CAST (calpastatin)
- HMOX1 (heme oxygenase 1)
- HMGCS2 (3-hydroxy-3-methylglutaryl-CoA synthase 2)
- MYO10 (myosin X)
- TSKU (tsukushi, small leucine rich proteoglycan)
- MAF (MAF bZIP transcription factor)
- CES1 (carboxylesterase 1)
- KLK5 (kallikrein related peptidase 5)
- HMGCS1 (3-hydroxy-3-methylglutaryl-CoA synthase 1)
- ANXA9 (annexin A9)
- FADS1 (fatty acid desaturase 1)
- PPL (periplakin)
- ADH1B (alcohol dehydrogenase 1B (class I), beta polypeptide)
- DHTKD1 (dehydrogenase E1 and transketolase domain containing 1)
- DACH1 (dachshund family transcription factor 1)
- MMUT (methylmalonyl-CoA mutase)
- ACSL1 (acyl-CoA synthetase long chain family member 1)
- CFB (complement factor B)
- ERBB2 (erb-b2 receptor tyrosine kinase 2)
- SCPEP1 (serine carboxypeptidase 1)
- DHRS7 (dehydrogenase/reductase 7)
- DST (dystonin)
- CTSV (cathepsin V)
- ACAA1 (acetyl-CoA acyltransferase 1)
- ID2 (inhibitor of DNA binding 2)
- FADS2 (fatty acid desaturase 2)
- MYLK (myosin light chain kinase)
- CEBPA (CCAAT enhancer binding protein alpha)
- TYRP1 (tyrosinase related protein 1)
- VAT1 (vesicle amine transport 1)
- GPM6B (glycoprotein M6B)
- RFX5 (regulatory factor X5)
- COBLL1 (cordon-bleu WH2 repeat protein like 1)
- ABAT (4-aminobutyrate aminotransferase)
- FZD5 (frizzled class receptor 5)
- GSTA4 (glutathione S-transferase alpha 4)
- UCP2 (uncoupling protein 2)
- HDAC6 (histone deacetylase 6)
- SIDT2 (SID1 transmembrane family member 2)
- GALT (galactose-1-phosphate uridylyltransferase)
- KRT16 (keratin 16)
- LIMCH1 (LIM and calponin homology domains 1)
- NR1D2 (nuclear receptor subfamily 1 group D member 2)
- SH3BGRL (SH3 domain binding glutamate rich protein like)
- MINDY1 (MINDY lysine 48 deubiquitinase 1)
- C5 (complement C5)
- ID4 (inhibitor of DNA binding 4)

Down-regulated or lower (111):
- SERPINE1 (serpin family E member 1)
- RCC1 (regulator of chromosome condensation 1)
- DUSP6 (dual specificity phosphatase 6)
- THBS1 (thrombospondin 1)
- MYC (MYC proto-oncogene, bHLH transcription factor)
- SLC5A6 (solute carrier family 5 member 6)
- ERG (ETS transcription factor ERG)
- ASNS (asparagine synthetase (glutamine-hydrolyzing))
- RRS1 (regulator of ribosome synthesis 1)
- ANXA3 (annexin A3)
- TFPI (tissue factor pathway inhibitor)
- TFPI2 (tissue factor pathway inhibitor 2)
- SLC16A1 (solute carrier family 16 member 1)
- MAK16 (MAK16 homolog)
- TSC22D1 (TSC22 domain family member 1)
- RBPMS (RNA binding protein, mRNA processing factor)
- TSPAN5 (tetraspanin 5)
- ANO1 (anoctamin 1)
- SLC16A3 (solute carrier family 16 member 3)
- TSPAN4 (tetraspanin 4)
- MMP9 (matrix metallopeptidase 9)
- ITGB5 (integrin subunit beta 5)
- IGKV1-5 (immunoglobulin kappa variable 1-5)
- CYTL1 (cytokine like 1)
- KRT19 (keratin 19)
- SERPINE2 (serpin family E member 2)
- CEMIP (cell migration inducing hyaluronidase 1)
- TM4SF1 (transmembrane 4 L six family member 1)
- SERPINB1 (serpin family B member 1)
- AGPAT5 (1-acylglycerol-3-phosphate O-acyltransferase 5)
- ADRM1 (ADRM1 26S proteasome ubiquitin receptor)
- ABCB1 (ATP binding cassette subfamily B member 1)
- EEF1E1 (eukaryotic translation elongation factor 1 epsilon 1)
- CYCS (cytochrome c, somatic)
- ASPH (aspartate beta-hydroxylase)
- EREG (epiregulin)
- FGFR1 (fibroblast growth factor receptor 1)
- KRT18 (keratin 18)
- RRM2 (ribonucleotide reductase regulatory subunit M2)
- MGAM (maltase-glucoamylase)
- ABCE1 (ATP binding cassette subfamily E member 1)
- CCL20 (C-C motif chemokine ligand 20)
- CXCL1 (C-X-C motif chemokine ligand 1)
- ITGA6 (integrin subunit alpha 6)
- ODC1 (ornithine decarboxylase 1)
- ACSL5 (acyl-CoA synthetase long chain family member 5)
- PFKP (phosphofructokinase, platelet)
- STK17A (serine/threonine kinase 17a)
- TGFBR2 (transforming growth factor beta receptor 2)
- HPRT1 (hypoxanthine phosphoribosyltransferase 1)
- GDF15 (growth differentiation factor 15)
- SMURF2 (SMAD specific E3 ubiquitin protein ligase 2)
- SLC38A1 (solute carrier family 38 member 1)
- ETS2 (ETS proto-oncogene 2, transcription factor)
- DHRS2 (dehydrogenase/reductase 2)
- CLU (clusterin)
- THBS2 (thrombospondin 2)
- COL6A3 (collagen type VI alpha 3 chain)
- EIF1AX (eukaryotic translation initiation factor 1A X-linked)
- ABCC5 (ATP binding cassette subfamily C member 5)
- STEAP1 (STEAP family member 1)
- AREG (amphiregulin)
- EPS8 (EGFR pathway substrate 8, signaling adaptor)
- DUSP5 (dual specificity phosphatase 5)
- DDAH1 (dimethylarginine dimethylaminohydrolase 1)
- KRT8 (keratin 8)
- PSMG1 (proteasome assembly chaperone 1)
- CCND1 (cyclin D1)
- NOP56 (NOP56 ribonucleoprotein)
- HNRNPAB (heterogeneous nuclear ribonucleoprotein A/B)
- FAT1 (FAT atypical cadherin 1)
- IGHM (immunoglobulin heavy constant mu)
- PHLDA1 (pleckstrin homology like domain family A member 1)
- FOSL1 (FOS like 1, AP-1 transcription factor subunit)
- NME1 (NME/NM23 nucleoside diphosphate kinase 1)
- AKAP12 (A-kinase anchoring protein 12)
- TFRC (transferrin receptor)
- GRWD1 (glutamate rich WD repeat containing 1)
- YWHAE (tyrosine 3-monooxygenase/tryptophan 5-monooxygenase activation protein epsilon)
- INPP1 (inositol polyphosphate-1-phosphatase)
- HBD (hemoglobin subunit delta)
- LUM (lumican)
- PNP (purine nucleoside phosphorylase)
- NOP16 (NOP16 nucleolar protein)
- PHLDA2 (pleckstrin homology like domain family A member 2)
- CD55 (CD55 molecule (Cromer blood group))
- SOX4 (SRY-box transcription factor 4)
- CHST15 (carbohydrate sulfotransferase 15)
- VCAN (versican)
- KPNA2 (karyopherin subunit alpha 2)
- TNFRSF12A (TNF receptor superfamily member 12A)
- EPHA2 (EPH receptor A2)
- FABP5 (fatty acid binding protein 5)
- GLRX (glutaredoxin)
- JPT1 (Jupiter microtubule associated homolog 1)
- TIMP1 (TIMP metallopeptidase inhibitor 1)
- IER3 (immediate early response 3)
- CEMIP2 (cell migration inducing hyaluronidase 2)
- ICAM1 (intercellular adhesion molecule 1)
- FHL2 (four and a half LIM domains 2)
- EIF2S1 (eukaryotic translation initiation factor 2 subunit alpha)
- PRDX4 (peroxiredoxin 4)
- ALDH1A3 (aldehyde dehydrogenase 1 family member A3)
- ADAM9 (ADAM metallopeptidase domain 9)
- SELENOP (selenoprotein P)
- DKK1 (dickkopf Wnt signaling pathway inhibitor 1)
- IL32 (interleukin 32)
- COL1A1 (collagen type I alpha 1 chain)
- IGKV4-1 (immunoglobulin kappa variable 4-1)
- FKBP14 (FKBP prolyl isomerase 14)
- CRISP3 (cysteine rich secretory protein 3)
